Organism: Homo sapiens
Source: Enrichr library LINCS L1000 Chem Pert
Set type: genes differentially expressed after treatment with a drug or compound
Resource: https://clue.io/

Up-regulated or higher (98):
AAK1, ABCA5, ACTG1, AGL, AKR1C2, ALDH3A2, APMAP, AQP1, ATP2B1, ATP5F1D, C1QA, C1QB, CACNA1I, CACNG4, CACNG5, CALU, CANX, CAPG, CAPN10, CAPN9, CARMIL1, CASP1, CCKBR, CCL18, CCR9,
CCT8L2, CDC14B, CHMP3, CLBA1, CLCA2, COL1A1, CREB1, CTSL, CYLD, DKK3, DLEC1, DNMT3L, DTNB, DYRK2, EI24, EIF1AX, ENDOU, EPHA3, EPS8L1, FAM149B1, FFAR2, GABRB3, GRN, GTF3C2, GZMM,
HDAC6, HIGD1B, HIGD2A, HMOX1, HTR5A, HUNK, IKBKE, IQCH, IRS4, ITGB3, JPT2, KAT7, KCNQ2, KHDRBS3, KIF15, KIF5C, KLHL22, LAP3, LIMCH1, LLPH, NFATC4, NPAS2, NPRL3, OR10J1, PAGR1,
PPIB, PPIC, PPID, PPP1CC, PRY, PTPN13, PYGL, REEP5, RHOA, SH3BP5, SLC5A6, SMC1A, SMNDC1, SNHG32, ST3GAL6, STUM, STX1A, TAF6, TBC1D1, TCERG1, UTP14A, WSB1, ZFAND5

Down-regulated or lower (51):
HFE GCNT3 TLK1 OXCT1 RRN3 UBE2A ADAMTS8 PRDM14 EIF5A ARHGAP15 HELZ TIMM17B CNOT8 RMC1 CHST3 CPNE6 MELK DGCR8 AGGF1 BACH1 CCND3 CALM1 ACKR2 PKIG HSPH1
GRK3 DYRK2 BIRC3 GINS3 PIK3R4 CD86 BABAM2 CREBBP EEF1E1 EGFR ARHGEF7 CASP10 PLK1 PROM1 CIAO3 CDKL5 ATP6V1D PSMA7 ADH1B DCAKD TMEM267 GNAS ATXN7L1 RAB11FIP2 NUP153
APAF1

Set: CPC010 HEPG2 6H-BRD-K23217072-10.0
